# GABRA5 knockdown 96h A375

Organism: Homo sapiens
Source: Enrichr library L1000 Kinase and GPCR Perturbations
Set type: genes differentially expressed after knockdown, knockout, mutation or overexpression of the named gene
Resource: https://clue.io/

Up-regulated or higher (300):
A4GALT, A4GNT, ACSL4, ACTR6, ADAM12, ADAM30, ADAR, ADCY10, ADGRG3, ADGRV1, ADPGK, AHSA1, ALDOAP2, APOBEC2, ARL14, ASCL3, ASIC4, ATP12A, ATP5PF, ATXN3, AURKB, AVPR1A, B4GALT6, BAIAP3, BCL2L11,
BFSP1, BLTP1, BMERB1, BMP3, BPESC1, BTK, C11orf58, C1orf105, CAMK2A, CASP2, CASZ1, CBLC, CCDC57, CCT8, CD84, CD93, CDC73, CDKL1, CFAP68, CHD2, CHRNE, CILK1, CLEC4A, CNGB3, COBL,
COL14A1, COL8A1, COPG2IT1, CPM, CPT2, CSH2, CSN3, CXXC1, CYP11B1, CYSLTR1, DACT1, DAGLA, DCTN1, DELEC1, DLGAP2, DNAH3, DNAJC4, DOK2, DOK3, DPAGT1, DRD3, DRD4, DSPP, DUX4L8, DZANK1,
E2F2, EDA, EFCAB11, EML4, ENTPD3, ERC1, ERCC4, ETV3, EXOSC5, FCGR2B, FKRP, FLJ21369, FMNL1, GABRA4, GABRB1, GABRB2, GARNL3, GHRHR, GJA9, GLE1, GLYR1, GNA14, GNAT2, GNB3, GOLGA8G,
GPR173, GPR3, GRHL2, GRIA4, GRID2, GRIK3, GRIP1, GRK2, GRM3, H2AC18, H4C1, H4C4, HCG4B, HECW1, HELZ, HEYL, HIF1A, HNRNPA3P1, HOXB8, HRH4, HTR4, HTR7, ICOSLG, IFNA16, IFNA8,
IFNB1, IGHG1, IKZF4, IL17RA, IL1RAPL2, IL4R, INE1, INSRR, IPO7, ITGB1, KCNA1, KCNB2, KCNC1, KCNH4, KCNK15, KIAA1661, KIF25, KIR2DS1, KIR3DL3, KRT84, LCOR, LILRB5, LINC00474, LINC00588, LINC00652,
LMO7, LOC100127886, LOC100130354, LOC100131825, LOC100507164, LPL, LRRC40, MAGOH2P, MAML3, MAX, MBD1, MCF2, ME2, MED31, MEF2D, METTL2B, MGC13053, MICOS10P1, MIF, MIR600HG, MLN, MLNR, MOS, MRE11, MRPL39,
MTMR10, MYO3A, MYO7B, MYOM1, NAG18, NCAPH2, NGDN, NGRN, NIPSNAP2, NOX3, NPAP1, NPHP1, NR1I3, NR5A1, NR5A2, NR6A1, NUDT7, OPRL1, OR2B6, OR2C1, OR2W1, OR6A2, OR7A10, OR7C1, OS9,
P2RY6, P4HTM, PACS1, PAPPA2, PARVA, PAX4, PCDH11X, PDPR, PEX5L, PGGT1B, PHIP, PITPNA, PITPNM3, PLA2G4A, PLVAP, POLR1G, POU3F4, PRDM5, PRKN, PRO2964, PSMD9, PSMF1, PSRC1, PTBP3, PTPRB,
PTTG2, QTMAN, RAB3D, RAB40A, RAPGEFL1, RARB, RASA3, RASGRF1, RBFA, REST, RGR, RHO, RHPN1-AS1, RPL13P5, RPL23AP53, RPL35, RPL7, RUNX2, SARDH, SARS2, SCN11A, SCN3B, SEC14L4, SEMA6A, SIRPA,
SLC24A2, SLC27A6, SLC28A2, SLC4A7, SLC5A4, SLC7A10, SLPI, SMG6, SORL1, SPAG11A, SPATA1, SPOUT1, SPTBN5, STXBP5L, SUCLG1, SUPT6H, TACR1, TAF13, TAS2R3, TAS2R8, TBR1, TBX1, TBX5, TEX41, TFDP3,
THAP9, TM6SF1, TMA16, TMEM94, TMSB4Y, TNNI3K, TRADD, TRPC3, TRPM6, TSHZ2, TTTY2, ULK4, VENTXP1, VGLL3, XAB2, XRCC6, ZNF221, ZNF362, ZNF391, ZNF407, ZNF43, ZNF549, ZNF682, ZNF701, ZNF816

Down-regulated or lower (300):
ABCB8, ABCB9, ACTG2, ACTMAP, ADH6, ADM, AFF2, AHCTF1, AMBRA1, AMIGO2, ANKRD27, ANKRD46, ARIH2, ASMTL, ASPH, ATAD2, ATOSB, ATXN2L, AURKC, BABAM1, BIRC5, BRD7, BRMS1, C14orf93, CACNG5,
CALML4, CALU, CCHCR1, CCN1, CCNF, CCNJ, CD40LG, CD46, CDC16, CDC25B, CDKN1C, CENPS, CEP85, CERS6, CFAP44, CHAD, CHD8, CIAO3, CITED1, CLASP2, CLEC2B, CLTB, CMAS, CNIH3, CNNM3,
CNOT1, COA4, COL4A6, COPB2, CTNND1, CTNS, CYB561D2, DAPK3, DCP1A, DDB1, DDX47, DENND1B, DESI2, DFFA, DIAPH3, DLG1, DNAJB12, DNM1, DNM2, DOCK1, DOLPP1, DRC11, DST, DTX2, DXO,
E2F6, E2F8, EEF1E1, EFHD2, ELOVL1, EMC3, ERCC3, ERG28, EXOG, EXT2, EYA3, FKBP4, FLT3LG, FMR1, FNDC11, FTSJ3, FZR1, GALNT1, GPKOW, GRAP2, GSTT1, GTF3C1, HAUS4, HCP5, HDAC3,
HMGCS2, HPSE, HTRA2, IL3, INPPL1, INSIG2, INTS13, INTS5, IRAK1, ITGA10, JAKMIP2, KCNS3, KHDRBS1, KMT2A, KPNA3, KRTAP5-9, LAP3, LAX1, LDLRAD4, LIMS2, LMO3, LOC100129361, LOC729799, LPAR6, LPCAT3,
LPCAT4, LPP, LRP10, LSG1, LTC4S, LYSET, MALT1, MAN2A2, MAP3K3, MATK, MBNL1, MCM7, MED23, MED6, MFAP2, MFN1, MINDY2, MKRN3, MRPL13, MRPL40, MTF1, MTMR4, NDUFAF3, NDUFB5, NINJ2,
NME6, NPTX2, NQO2, NUP98, OAZ1, ODR4, OLFML3, OSBPL3, OTUD7B, P3H4, PAM, PANK4, PDCD6, PDE4A, PDGFRA, PDHA1, PEG10, PF4V1, PGAP6, PGK2, PHF20L1, PIN4, PLD1, PLEKHA1, PLEKHM1,
PLIN2, PMM2, POLRMT, PPIEL, PRKD1, PRL, PRPSAP1, PSG3, PSMB1, PSMB8, PSMC3, PSMC5, PSMD7, PTPN3, PTPRF, PTPRS, PURA, PXDN, RAB3A, RAD23A, RAD51AP1, RANBP10, RBP3, RFC2, RFC4,
RFTN1, RGCC, RHBDD3, RMND5A, RNF128, RNLS, RNPEPL1, ROBO1, ROPN1B, RORC, RPL23, RPL37, RPN1, RPP38, RPS28, RPS6, RRP8, RTCA, RTN2, RTN4, S100PBP, SCFD1, SCGB1D2, SCGB2A1, SCNN1D,
SDHAF1, SEMA5A, SEMA6D, SEZ6L, SGCE, SGK1, SGPP1, SKP1, SLC15A3, SLC19A2, SLC25A6, SLC38A1, SLC38A2, SLC7A5, SLC7A7, SLCO1B3, SMARCC1, SMPD1, SNAPC5, SNX6, SPATA31C2, SPEF1, SPG7, SPRY1, SPTAN1,
SPTBN2, SREBF2, SRRM1, SRSF4, SSNA1, STAU1, STK38, TAPBPL, TARBP1, TARBP2, TBC1D10B, TEX11, TFDP1, TIMP1, TMEM134, TMEM158, TMEM186, TMEM87A, TMF1, TMSB10, TNFRSF1A, TP63, TRAF5, TRBC2, TRMT5,
TRPM8, TSEN34, TTC27, TTPAL, TTTY15, TUFM, TYW1, UCHL3, ULBP1, UPK3B, VIM, VPS54, XCR1, XIST, YAP1, YEATS2, YJU2, ZEB1, ZIC4, ZNF257, ZNF3, ZNF484, ZNF613, ZNF638, ZNF671
